Lenalidomide (hemihydrate)_NCI-H596
Homo sapiens, Harmonizome dataset Tahoe Therapeutics Tahoe 100M Perturbation Atlas

Lenalidomide (hemihydrate) perturbation in NCI-H596 cell line (Tahoe Therapeutics)

Set type: drug perturbation
Association: gene-drug perturbation associations by differential expression of gene following drug perturbation
Measurement: gene expression by RNA-seq

Increased expression (59):
FN1, AKAP12, GPC6, EFNA5, IMMP2L, NLGN1, ASPH, GBE1, USP34, MDM2, LMO7, MAGI2, SMURF1, CD55, PDE4D, NAMPT, VMP1, SBF2, FBXW7, MAP1B, HIVEP3, FNIP1, IGF2, ENO1, FNDC3B,
IFI16, PLOD2, RBMS3, CD44, ATXN1, AGAP1, HSP90B1, ACTG1, HIVEP2, DCBLD2, SLTM, MYO1E, ROBO2, PKM, RPS6, PSD3, EXT1, NPAS2, RPL35A, FTL, RPL34, ZSWIM6, NALF1, LDHA, GOLGB1,
DST, SLC38A2, CDH13, GOLGA4, RLF, RPLP1, CTNNA1, JMJD1C, RPL23

Decreased expression (51):
PDE10A, HMGA2, CADM2, PEG10, PTMA, HSPA5, ATP11A, TPM4, SGIP1, CXCL8, ARRDC3, TRIO, TPT1, ANKRD17, ANXA2, RABGEF1, NDRG1, GAPDH, PABPC1, ARID4B, RPS12, GPRC5A, ERRFI1, EIF1, RPL19,
KTN1, HERC4, MT2A, RPS8, RPS3, RPS21, EGFR, RPS27A, MYCBP2, TMSB10, STC1, POTEF, IGFBP3, RPL26, ZBTB20, ITGB1, HSP90AB1, PTK2, ERO1A, VCL, RPLP2, ELL2, RPS16, PGK1, VIM,
MYO6
